Organism: Homo sapiens
Source: CM4AI KOLF21J CRISPRi Gene Perturbation Atlas, Harmonizome

Up-regulated genes (247):
CDKN2B, ULBP3, SLC6A13, KLK11, HCN2, COLEC10, HCRTR1, KPNA5, GMFG, SMLR1, MYOM2, H3C13, RRAD, SYN2, C11orf42, SMO, ARSI, CHRND, DNAAF3, TP53TG5, TTLL10, MB21D2, HUS1B, USP10, IGFBP4,
C11orf91, PIBF1, CATSPERD, NOTCH4, CATSPER3, CD6, KLHL41, EPCIP, CHAF1B, ITPRID1, GOLGA8T, LMNTD2, CCDC154, CD300A, CD86, B4GALNT2, DCHS1, SPAM1, PLK3, CD27, MAG, WDR48, DGAT2, XPO6, LOC114841035,
NOX1, TEX38, DPPA4, ADAM12, IP6K1, ZNF208, ZGLP1, CAVIN4, SLC38A8, KCNAB3, RASAL3, ZNF275, IL9R, DNER, OR9I1, HHEX, KCND3, ADRA2A, TMEM139, BTNL8, FAM3D, EFHC2, ZNF793, CCDC83, RHOXF2,
CLCA1, ACTG2, ZBED6, DGCR6, ACSM5, RCAN2, FAM217A, GABRR2, DEFB1, CHMP1A, ADGRG1, SPMIP1, TAS2R13, NKD2, USP28, VAV1, SLC46A2, ROBO2, WASHC2A, H3-7, GPR20, EXOC3L1, ITPR3, C7orf57, GPR150,
PTGIR, PRKD1, TLR6, OR8H1, CARD16, GH1, ZAN, GABRD, PCDHA5, ZNF474, TNFSF9, HAGH, KIAA0319L, IDI2, LRRC71, ITIH6, GPR21, STARD6, FAM161B, ASB18, ZSCAN5B, EPS8, ADORA3, PLN, BTC,
LRRC46, AGAP2, ARL6IP1, NAPSA, TUBA4B, RWDD4, PODN, ROBO4, LATS1, DTX1, GALNT5, ECPAS, LYRM4, H2BC26, CDKAL1, TEX19, BTG3, DOCK5, DNTT, DBN1, NCCRP1, DRD2, C10orf53, SLC28A1, RHBDF2,
SPATA46, SIX6, CXCL1, PLIN1, HGD, CALCA, KY, PIWIL1, CNDP2, CELA3B, AEBP1, BDKRB2, SIRPB2, MS4A12, ANXA10, SYNGR2, WFDC9, ZC3H11C, OPA3, ABCG8, KCTD21, LOC122526780, PAX9, WT1, RIF1,
ZNF750, TNIP3, C17orf113, EPN3, CPLX2, IZUMO4, FMNL1, CCNB3, OR5A2, PRODH, RNF185, HES4, TG, MSC, CDCP2, PRDM7, ZNF180, FAM216B, NDRG1, GPR52, ATP6V0A4, BOLL, PHF14, SHOX, OTP,
COL11A2, FETUB, S100A2, STX11, SLC22A25, WFDC1, CLDN34, KLF4, BICD2, SFN, GALNT15, TSFM, TNFRSF13B, C1orf146, H2BC3, CYP2E1, ATOH1, GNAT2, TMC4, URAD, RSAD2, C12orf71, RBM15B, NOS1, CDKL4,
LBHD1, POLR3H, C12orf43, KCNA3, S100Z, LPO, MT3, TM4SF20, PTDSS2, ABCA9, PGD, LMNTD1, GRAMD2A, PSG8, ATF2, CD38, NKAPL, GABRA6, PLAUR, PIK3C2G, HAVCR1, FAM177B

Silenced gene: TRMT13
